Organism: Homo sapiens
Source: Enrichr library LINCS L1000 Chem Pert
Set type: genes differentially expressed after treatment with a drug or compound
Resource: https://clue.io/

Up-regulated or higher (109):
ABHD4, ABI2, ACOX1, ACTB, AHCYL2, ALDH3A2, ALPK1, ASAP2, ATF5, ATP5MG, ATP6V0E1, ATP7A, AURKA, B9D2, BAG3, BTBD7, C11orf71, C2CD2L, C2orf68, C2orf72, CACTIN, CACYBP, CAPN10, CAPN9, CAPRIN1,
CASP6, CCDC59, CCDC91, CCL17, CD80, CDADC1, CDC14A, CDH4, CDK16, CEP85, CLCN4, CMAS, CNOT3, CNOT8, CS, CSNK1G1, CYFIP1, DNAH3, DNAJC6, DNASE1L2, EFR3B, EIF4EBP1, EPS15, FBXO24, FGFR3,
FZR1, GJB3, GTF2E2, H4C4, HNRNPA3, HUS1, IDH3A, IER3IP1, IFI44L, IL22RA1, ITGB5, IVD, JUN, KCNK15, KCNMA1, KIF5C, KNL1, LILRB3, LMX1B, MAP2K2, MEIS3P1, MFNG, MOG, MPP3, MTMR7,
NAV2, NBR1, NCR3, NMT1, NPAS2, NPHS1, NPHS2, NPR2, NR0B2, NR3C1, NRXN2, P2RY13, P2RY14, P2RY2, PARD3, PATJ, PPFIBP2, PPIA, PRCP, PRKACA, PRPF18, PTGDR, PTMA, RBCK1, RTN3,
ST8SIA3, SUV39H1, TAPBPL, TGM2, TM9SF1, ULK2, WSB1, ZNF821, ZNF862

Down-regulated or lower (86):
- ABCA2 (ATP binding cassette subfamily A member 2)
- ACTL7A (actin like 7A)
- ADCY2 (adenylate cyclase 2)
- ARHGAP35 (Rho GTPase activating protein 35)
- ARID4B (AT-rich interaction domain 4B)
- ATP9B (ATPase phospholipid transporting 9B)
- ATXN7L1 (ataxin 7 like 1)
- BBX (BBX high mobility group box domain containing)
- BLMH (bleomycin hydrolase)
- BYSL (bystin like)
- CCL18 (C-C motif chemokine ligand 18)
- CD47 (CD47 molecule)
- CDC5L (cell division cycle 5 like)
- CDHR1 (cadherin related family member 1)
- CEACAM5 (CEA cell adhesion molecule 5)
- CHD3 (chromodomain helicase DNA binding protein 3)
- CHERP (calcium homeostasis endoplasmic reticulum protein)
- CHIC2 (cysteine rich hydrophobic domain 2)
- CHL1 (cell adhesion molecule L1 like)
- CHRNA5 (cholinergic receptor nicotinic alpha 5 subunit)
- CLDN7 (claudin 7)
- CNMD (chondromodulin)
- COPS8 (COP9 signalosome subunit 8)
- CORO1A (coronin 1A)
- CREBL2 (cAMP responsive element binding protein like 2)
- CROCC (ciliary rootlet coiled-coil, rootletin)
- CRY2 (cryptochrome circadian regulator 2)
- CTRB2 (chymotrypsinogen B2)
- CTSD (cathepsin D)
- DLEC1 (DLEC1 cilia and flagella associated protein)
- DNMT1 (DNA methyltransferase 1)
- DSP (desmoplakin)
- DYNC2LI1 (dynein cytoplasmic 2 light intermediate chain 1)
- EIF1AY (eukaryotic translation initiation factor 1A Y-linked)
- EIF2B3 (eukaryotic translation initiation factor 2B subunit gamma)
- ELK4 (ETS transcription factor ELK4)
- EPS8 (EGFR pathway substrate 8, signaling adaptor)
- EYA2 (EYA transcriptional coactivator and phosphatase 2)
- FAM149B1 (family with sequence similarity 149 member B1)
- FAM234B (family with sequence similarity 234 member B)
- FBXL12 (F-box and leucine rich repeat protein 12)
- GLUD2 (glutamate dehydrogenase 2)
- GPD2 (glycerol-3-phosphate dehydrogenase 2)
- GRB10 (growth factor receptor bound protein 10)
- HEMK1 (HemK methyltransferase 1, mitochondrial release factors N(5)-glutamine)
- HLTF (helicase like transcription factor)
- HOXD10 (homeobox D10)
- HPRT1 (hypoxanthine phosphoribosyltransferase 1)
- IGF1R (insulin like growth factor 1 receptor)
- ITGB5 (integrin subunit beta 5)
- JADE2 (jade family PHD finger 2)
- KCNJ12 (potassium inwardly rectifying channel subfamily J member 12)
- L1CAM (L1 cell adhesion molecule)
- LOC644450
- LOC81691
- MAIP1 (matrix AAA peptidase interacting protein 1)
- MAPKAPK5 (MAPK activated protein kinase 5)
- MBNL1 (muscleblind like splicing regulator 1)
- MTMR1 (myotubularin related protein 1)
- MYCBP2 (MYC binding protein 2)
- NNT (nicotinamide nucleotide transhydrogenase)
- NPBWR2 (neuropeptides B and W receptor 2)
- NPEPL1 (aminopeptidase like 1)
- NRG1 (neuregulin 1)
- OR2W1 (olfactory receptor family 2 subfamily W member 1)
- PGRMC1 (progesterone receptor membrane component 1)
- PKLR (pyruvate kinase L/R)
- PMP22 (peripheral myelin protein 22)
- PRR5 (proline rich 5)
- PSPH (phosphoserine phosphatase)
- REEP4 (receptor accessory protein 4)
- RPA1 (replication protein A1)
- RREB1 (ras responsive element binding protein 1)
- SGCB (sarcoglycan beta)
- SLC27A3 (solute carrier family 27 member 3)
- SMNDC1 (survival motor neuron domain containing 1)
- SNHG20 (small nucleolar RNA host gene 20)
- SOX11 (SRY-box transcription factor 11)
- SOX4 (SRY-box transcription factor 4)
- ST7 (suppression of tumorigenicity 7)
- STAT5B (signal transducer and activator of transcription 5B)
- STUB1 (STIP1 homology and U-box containing protein 1)
- USP14 (ubiquitin specific peptidase 14)
- VAV3 (vav guanine nucleotide exchange factor 3)
- ZBTB3 (zinc finger and BTB domain containing 3)
- ZNF586 (zinc finger protein 586)

Set: CPC006 SNUC4 6H-quinacrine dihydrochloride dihydrate-10.0
